PPP3CA
Homo sapiens, Harmonizome dataset CM4AI KOLF21J CRISPRi Gene Perturbation Atlas

protein phosphatase 3, catalytic subunit, alpha isozyme.  (NCBI Entrez Gene Database, 5530)

Set type: gene perturbation
Association: gene-gene perturbation associations by differential expression of gene A following perturbation of gene B
Measurement: gene expression by RNA-seq

Increased expression (236):
CLEC5A SAMD15 CYP27B1 C2orf78 LDHC ARHGAP15 TNFSF4 PRR29 TDO2 TACR2 LGALS9 MPL ACVRL1 S100A2 GOLGA6L4 COL15A1 OR5V1 MYH15 ATOH1 CDKN2A SLC10A6 LTB ALDH8A1 GPRC5A GPRC5D
ANGPTL3 FGFBP1 ZPLD1 PADI6 TGM4 ARGFX AHSG NKPD1 PLA2G1B FGF7 EBI3 C15orf62 AMPD1 DPY30 GPD1 ASCL2 DNAH8 ZNF292 INHBC TXNDC2 PRSS41 GFRA3 EPPIN GPR75 TM4SF1
TMEM151A PGBDF PLIN1 KLRK1 ADGRE3 MYO7B SMIM32 EQTN SLC5A7 VTN GPR52 OR52H1 ROBO4 NRAP EPB42 OR2AG2 C3orf22 TDRD9 TNFRSF19 TMEM71 GUCA1C AKR1D1 MOGAT3 SMIM5 TFPI
DMP1 ADAMTSL5 MUC5B FOXR1 PTH2 GFAP PTPRR TM6SF2 SSTR3 GPR21 MAG TIGD3 H1-6 TMEM275 ASGR2 GTF2A1L CFAP47 SAMD5 MAPKAPK2 PLPP4 ISL2 LTB4R2 EVPLL KLF1 STMN4
SLC6A12 TAF7L ALDH3B1 GABRR3 PCDHGA4 MUCL1 JAML SLC52A1 TM4SF19 GBX2 CFAP97D2 CIMAP1D GOLGA8Q MZB1 ART1 ITGAD OPTC MDFIC2 LRRC25 MESP1 TSPAN19 H2BW1 SIGLEC15 MEIOSIN SOSTDC1
RGS8 CSF1R ITGAX SRGN TMEM86A ZMYND10 GPR37L1 PLA2G4E LRRC32 STAB1 XKRX EBF2 LRRC46 SCGB1A1 PRSS50 CARD6 OR51M1 POTEI MAEL C9orf57 ALOX15B TBC1D26 ATXN10 ACSM1 TMPRSS7
CPSF4L AQP4 ADGRA1 PKD2L1 CYSLTR1 NLRC3 SUPT20HL1 SLC13A2 GNA15 GAGE10 CEACAM8 CH25H DGCR6 ACADL DRD4 GNAS RABL3 HEXB TPM2 FRMD3 PTMS RBM48 H2BC11 TMEM182 ANGEL2
ANXA4 ARL3 CD4 PHB1 TNFRSF12A FMO5 YTHDC2 WBP1 SOD2 MUSTN1 TXLNB MAP2K6 RGS16 VTI1A HSP90B1 RNF135 SLC35B3 PTPRU CSNK1E SRD5A1 MRPL15 CHIT1 FKBP6 ARHGAP18 RPUSD2
TAP2 HDAC5 PRKAA2 COL9A3 POLR1D LRP6 PSMF1 SVEP1 HVCN1 RBM39 RAPH1 SVOPL EXOSC10 PUF60 KCNJ14 SPATA7 SEPTIN7 DMGDH ADAMTSL2 LCN2 TMPRSS5 TEAD4 EIF5A PPTC7 MBOAT1
IMP3 ZNF581 CD2BP2 ATP13A1 HIP1 FAM50A RGPD2 ZNF174 IMMP2L FILIP1L SMARCD2

Decreased expression (107):
C1QTNF12, EHBP1L1, FCGR2A, EID3, ALKBH5, ANKRD44, LIG1, PPP3CA, DPY19L2, ZNF250, CA1, ABCG4, MAGEB17, PTK6, TRPC5OS, OVCH1, C8orf48, IL5RA, OR2A42, NFIX, HTRA3, ANO3, S1PR1, PCDHA3, ZNF436,
STKLD1, INHBA, CD160, ERICH6, ANKRD61, IL21R, EPHA5, ZGLP1, LYL1, DRC1, ITGB3, MAMLD1, HSD11B1, TNS1-AS1, HSPA1A, SPDYE21, GALNTL6, LMOD1, SLC25A40, SURF1, ATM, RPS19BP1, RP1L1, TPRN, TCAF1,
UVSSA, TMED8, ZNF133, MYBBP1A, TMEM184C, DNAH6, PRUNE1, MSI2, SUSD3, PRDM14, EID2B, DLGAP1, SEMA7A, SLC2A6, BBOF1, ERG, GAB3, UBE2E2, PREP, L2HGDH, TWNK, IGBP1, AK2, ANKIB1, CHMP4B,
FSTL5, SLC5A2, ANKRD50, GABRR2, PCDHA4, DENND10, MAN2A2, ODF2, FKBPL, H3C10, LY6E, VILL, TMEM79, HIPK1, PBX1, OSBPL3, SLC9A5, TUBA1C, DDX52, DPH2, HHLA1, AKR7A2, PRDM5, EFCAB5, GSE1,
DCTN1, MFAP3L, NAXD, CENPB, FUT4, SIGIRR, TAC3
